Organism: Homo sapiens
Source: Harmonizome dataset Carcinogenome Chemical Perturbation Carcinogenicity Signatures
Set type: small molecule perturbation
Association: gene-small molecule perturbation associations by differential expression of gene following small molecule perturbation
Measurement: gene expression by L1000 assay

Increased expression (24):
ST3GAL5, MSRA, PLEKHJ1, CRELD2, TXNL4B, DHX16, IL1B, RNPEP, RGS7, KIT, AURKB, RFNG, UGP2, TIPARP, FBP1, MILR1, ZSCAN9, TGFB3, WDR7, VPS37C, USP2, COMP, FPGS, FDX1

Decreased expression (29):
GDF15 HMGCS1 HACD3 MSMO1 GOLT1B TIMP1 MSN DNAJA3 CD320 LSM5 RPA3 SQSTM1 ETV6 TM9SF2 TP53 NUP88 THAP11 ABCF3 LOC107986346 MCM3 COG4 SARAF HSPA1A SMIM10L1 ERGIC2
WBP11 RPL36 E2F2 RECQL

Gene list: CRCGN015_MCF10A.WT.HP_24H:I23
tryptophan 33.66 um perturbation at 24 h in MCF10A.WT.HP (Carcinogenome)
